Organism: Homo sapiens
Source: CM4AI KOLF21J CRISPRi Gene Perturbation Atlas, Harmonizome

Up-regulated genes (305):
AAMP, ABCA8, ACAD11, ADAD1, ADAM2, ADH6, ALAS1, ALDH3B1, ALDH5A1, ALLC, ANKRD34C, AOC3, ARGLU1, ARHGEF38, ARHGEF5, ART4, ASAP1, ASIC3, AXDND1, B3GNT3, B3GNT8, BANF2, BBS10, BMP6, BTK,
C11orf16, C11orf96, C19orf67, C1QTNF2, C2CD4A, C9orf43, CA1, CABP5, CASS4, CATSPERD, CC2D2B, CCDC17, CCDC70, CCER2, CCL25, CCR3, CD19, CD248, CD8B, CD8B2, CDKN2B, CELA1, CFAP119, CFAP184, CGB7,
CIB4, CIC, CIMAP1B, CIMAP2, CLDN14, CLDN5, CLEC4D, CLRN2, CMSS1, COL18A1, COL19A1, COL9A1, COX7A1, CYP11A1, CYP26B1, CYP4A11, DAXX, DCDC1, DCST1, DCUN1D4, DDTL, DEFB1, DEFB109B, DHRS2, DIDO1,
DNAAF1, DNAJC24, DNAJC9, DNMT1, DRC7, DSPP, DUSP15, EBI3, EDDM3A, EDEM3, EGF, EGLN1, EIF3A, ELOA2, ERI1, ERVV-2, ESR1, F2RL2, FAM177B, FAM181B, FAM240A, FBXL19, FKBP1C, FLI1, FMO1,
FSHR, FUT3, FXYD1, GCOM1, GH2, GHRH, GINS2, GLB1L2, GNA15, GNPDA1, GOLGA6L4, GOLGA8H, GOLGA8N, GOLGA8Q, GPR137, GPR27, GPRC5A, GPX2, GSDMA, GYPE, HACL2, HBB, HBZ, HES2, HILPDA,
HLA-E, HOMER2, HS2ST1, HS6ST2, HSD17B13, ICAM3, ID4, IDI2, IL16, IL1R1, IL4I1, KCNA7, KCNF1, KCNIP2, KCNJ8, KCNK2, KCNK9, KHDC4, KIF14, KLHDC8A, KLHL31, KLHL35, LCP2, LHB, LMO2,
LOC107986837, LOC124906010, LPA, LRRC10B, LRRC3, LRRC32, LTF, LVRN, LYPD5, MAB21L2, MAEL, MAGEE2, MAMLD1, MAP3K19, MAT1A, MBD2, MC5R, MCIDAS, MEIG1, MFAP5, MYO18B, NET1, NEUROD4, NIBAN3, NPIPB4,
NR2F6, NT5DC2, NT5DC4, NTRK2, NUTM2A, NWD2, OOSP3, OR52I2, OR52N2, OR52P1, OR56A3, OR56A4, OSGIN1, OTX1, PADI4, PAFAH1B2, PALM, PATL1, PCDHGB3, PCF11, PENK, PIK3AP1, PITX1, PKP1, PNMA6E,
POM121L2, POU3F2, PPP1R3A, PRICKLE4, PRPF31, PTK6, PTP4A1, RABL6, RASL10A, RBP3, RDH16, REM2, RETREG2, RGPD2, RIMBP2, RNF222, RTL8B, RTN4RL1, RUFY4, RUNDC3A, S100A16, SAMD7, SAMSN1, SBF2, SBNO1,
SCG2, SCRT2, SELENON, SEMA3E, SFTA2, SFXN3, SH3RF3, SHISA7, SHLD2, SIGLEC7, SIPA1L3, SLC22A11, SLC25A27, SLC44A4, SLC46A3, SLITRK1, SLX1B, SMARCAL1, SMIM36, SMIM41, SNTN, SNX12, SOSTDC1, SOX4, SPACA9,
SPDYC, SPMIP4, SPOCK3, SPRED1, STARD5, STPG3, SULT1C4, SUSD6, SVOP, SYT5, TAF5, TAGLN, TAS2R19, TBC1D28, TBCK, TBXA2R, TBXAS1, TCEA3, TCL1A, TDRD9, TEX48, TF, TMC3, TMEM217, TMEM233,
TMPRSS11F, TMPRSS13, TMPRSS4, TOMM20L, TRAPPC3L, TSSK4, TTBK1, TTC22, UGGT1, UPB1, UTS2, VIT, WASHC5, WDR55, WDR74, WFDC9, WNT6, XKRX, XPNPEP2, YIPF7, ZAP70, ZAR1L, ZBTB11, ZGLP1, ZMYND12,
ZNF222, ZNF57, ZNF804B, ZPLD1, ZRANB3

Silenced gene: WBP2
